Gene set: CPC006 EFO27 6H-BRD-K26664453-10.0
Species: Homo sapiens
Database: Enrichr library LINCS L1000 Chem Pert
Set type: genes differentially expressed after treatment with a drug or compound
Resource: https://clue.io/

Up-regulated or higher (94):
- RBCK1 (RANBP2-type and C3HC4-type zinc finger containing 1)
- CENPI (centromere protein I)
- CASC3 (CASC3 exon junction complex subunit)
- TMEM230 (transmembrane protein 230)
- CAB39 (calcium binding protein 39)
- ST3GAL6 (ST3 beta-galactoside alpha-2,3-sialyltransferase 6)
- TRAM2 (translocation associated membrane protein 2)
- GNS (glucosamine (N-acetyl)-6-sulfatase)
- AAK1 (AP2 associated kinase 1)
- ALMS1 (ALMS1 centrosome and basal body associated protein)
- ENPP1 (ectonucleotide pyrophosphatase/phosphodiesterase 1)
- PSMB5 (proteasome 20S subunit beta 5)
- TBC1D1 (TBC1 domain family member 1)
- PTK2B (protein tyrosine kinase 2 beta)
- TMT1A (thiol methyltransferase 1A)
- LAMB4 (laminin subunit beta 4)
- APMAP (adipocyte plasma membrane associated protein)
- ARHGEF10 (Rho guanine nucleotide exchange factor 10)
- NPM1 (nucleophosmin 1)
- RRP1B (ribosomal RNA processing 1B)
- CHML (CHM like Rab escort protein)
- RASA1 (RAS p21 protein activator 1)
- ITGB3 (integrin subunit beta 3)
- DUSP11 (dual specificity phosphatase 11)
- NRG1 (neuregulin 1)
- NABP2 (nucleic acid binding protein 2)
- P2RY2 (purinergic receptor P2Y2)
- MLNR (motilin receptor)
- APOE (apolipoprotein E)
- ANKRD12 (ankyrin repeat domain 12)
- ANAPC5 (anaphase promoting complex subunit 5)
- NFIB (nuclear factor I B)
- FAM13B (family with sequence similarity 13 member B)
- CD81 (CD81 molecule)
- CRBN (cereblon)
- ADGRE5 (adhesion G protein-coupled receptor E5)
- EIF4E (eukaryotic translation initiation factor 4E)
- SPDL1 (spindle apparatus coiled-coil protein 1)
- EIF4B (eukaryotic translation initiation factor 4B)
- NR2F6 (nuclear receptor subfamily 2 group F member 6)
- CLN3 (CLN3 lysosomal/endosomal transmembrane protein, battenin)
- BTF3P11 (basic transcription factor 3 pseudogene 11)
- NPAS2 (neuronal PAS domain protein 2)
- WASHC3 (WASH complex subunit 3)
- STX1A (syntaxin 1A)
- CTSS (cathepsin S)
- CDC14A (cell division cycle 14A)
- TMC5 (transmembrane channel like 5)
- KRT16 (keratin 16)
- CPPED1 (calcineurin like phosphoesterase domain containing 1)
- MTMR8 (myotubularin related protein 8)
- COPS8 (COP9 signalosome subunit 8)
- COX5A (cytochrome c oxidase subunit 5A)
- ITGA8 (integrin subunit alpha 8)
- KIF15 (kinesin family member 15)
- SLC26A1 (solute carrier family 26 member 1)
- IQCH (IQ motif containing H)
- ZWINT (ZW10 interacting kinetochore protein)
- PLCB3 (phospholipase C beta 3)
- OPRM1 (opioid receptor mu 1)
- EAF2 (ELL associated factor 2)
- CNOT6 (CCR4-NOT transcription complex subunit 6)
- CCL18 (C-C motif chemokine ligand 18)
- L1CAM (L1 cell adhesion molecule)
- APEH (acylaminoacyl-peptide hydrolase)
- CMAS (cytidine monophosphate N-acetylneuraminic acid synthetase)
- BEX4 (brain expressed X-linked 4)
- CDC14B (cell division cycle 14B)
- ABCA5 (ATP binding cassette subfamily A member 5)
- LMX1B (LIM homeobox transcription factor 1 beta)
- GPATCH1 (G-patch domain containing 1)
- ASAP2 (ArfGAP with SH3 domain, ankyrin repeat and PH domain 2)
- DNTTIP2 (deoxynucleotidyltransferase terminal interacting protein 2)
- HEY1 (hes related family bHLH transcription factor with YRPW motif 1)
- NR3C1 (nuclear receptor subfamily 3 group C member 1)
- ADAM28 (ADAM metallopeptidase domain 28)
- CALM1 (calmodulin 1)
- ZWILCH (zwilch kinetochore protein)
- HSPA1L (heat shock protein family A (Hsp70) member 1 like)
- GUF1 (GTP binding elongation factor GUF1)
- RBMS1 (RNA binding motif single stranded interacting protein 1)
- HLA-DRA (major histocompatibility complex, class II, DR alpha)
- KDM4B (lysine demethylase 4B)
- TM9SF2 (transmembrane 9 superfamily member 2)
- COX7B (cytochrome c oxidase subunit 7B)
- ATP2C1 (ATPase secretory pathway Ca2+ transporting 1)
- PRDM9 (PR/SET domain 9)
- ICOS (inducible T cell costimulator)
- EN2 (engrailed homeobox 2)
- NQO2 (N-ribosyldihydronicotinamide:quinone dehydrogenase 2)
- LAG3 (lymphocyte activating 3)
- ABCF2 (ATP binding cassette subfamily F member 2)
- CASKIN2 (CASK interacting protein 2)
- TG (thyroglobulin)

Down-regulated or lower (64):
- ADH5 (alcohol dehydrogenase 5 (class III), chi polypeptide)
- CTSD (cathepsin D)
- DLG3 (discs large MAGUK scaffold protein 3)
- ANKRD10 (ankyrin repeat domain 10)
- BLVRA (biliverdin reductase A)
- OXCT1 (3-oxoacid CoA-transferase 1)
- PRKCI (protein kinase C iota)
- HLTF (helicase like transcription factor)
- ADAM23 (ADAM metallopeptidase domain 23)
- HLF (HLF transcription factor, PAR bZIP family member)
- PAX8 (paired box 8)
- FUT9 (fucosyltransferase 9)
- CAMTA1 (calmodulin binding transcription activator 1)
- AFDN-DT (AFDN divergent transcript)
- EHD1 (EH domain containing 1)
- ADGRB3 (adhesion G protein-coupled receptor B3)
- DLGAP1 (DLG associated protein 1)
- HOXD10 (homeobox D10)
- CACNB1 (calcium voltage-gated channel auxiliary subunit beta 1)
- CRB1 (crumbs cell polarity complex component 1)
- RPN1 (ribophorin I)
- BABAM2 (BRISC and BRCA1 A complex member 2)
- CYB5R2 (cytochrome b5 reductase 2)
- ATG3 (autophagy related 3)
- GYG2 (glycogenin 2)
- IL13RA1 (interleukin 13 receptor subunit alpha 1)
- ELF1 (E74 like ETS transcription factor 1)
- ZBTB3 (zinc finger and BTB domain containing 3)
- EDNRB (endothelin receptor type B)
- ARID4B (AT-rich interaction domain 4B)
- GRK3 (G protein-coupled receptor kinase 3)
- TRIB1 (tribbles pseudokinase 1)
- PMAIP1 (phorbol-12-myristate-13-acetate-induced protein 1)
- GJD2 (gap junction protein delta 2)
- GPR88 (G protein-coupled receptor 88)
- CEP85 (centrosomal protein 85)
- KCNJ12 (potassium inwardly rectifying channel subfamily J member 12)
- AKR1C1 (aldo-keto reductase family 1 member C1)
- CREBL2 (cAMP responsive element binding protein like 2)
- RRN3 (RNA polymerase I transcription factor RRN3)
- C6orf62 (chromosome 6 open reading frame 62)
- ARHGAP15 (Rho GTPase activating protein 15)
- KCNK5 (potassium two pore domain channel subfamily K member 5)
- ARHGAP35 (Rho GTPase activating protein 35)
- ITGA2B (integrin subunit alpha 2b)
- FAM149B1 (family with sequence similarity 149 member B1)
- RASGRF1 (Ras protein specific guanine nucleotide releasing factor 1)
- COMT (catechol-O-methyltransferase)
- CPNE6 (copine 6)
- GNA14 (G protein subunit alpha 14)
- TMEM267 (transmembrane protein 267)
- PODNL1 (podocan like 1)
- JPT2 (Jupiter microtubule associated homolog 2)
- PLPP1 (phospholipid phosphatase 1)
- HEBP1 (heme binding protein 1)
- DNAJB5 (DnaJ heat shock protein family (Hsp40) member B5)
- GRN (granulin precursor)
- AHCYL2 (adenosylhomocysteinase like 2)
- NALF2 (NALCN channel auxiliary factor 2)
- CAPNS1 (calpain small subunit 1)
- CIRSR (corepressor of RBPJ and splicing regulator)
- CCND3 (cyclin D3)
- BZW1 (basic leucine zipper and W2 domains 1)
- CA9 (carbonic anhydrase 9)
